Gene list: CSRP2
Species: Homo sapiens
Database: Harmonizome dataset LINCS L1000 CMAP CRISPR Knockout Consensus Signatures
Description: cysteine and glycine-rich protein 2. CSRP2 is a member of the CSRP family of genes, encoding a group of LIM domain proteins, which may be involved in regulatory processes important for development and cellular differentiation. CRP2 contains two copies of the cysteine-rich amino acid sequence motif (LIM) with putative zinc-binding activity, and may be involved in regulating ordered cell growth. Other genes in the family include CSRP1 and CSRP3. Alternative splicing results in multiple transcript variants. [provided by RefSeq, Jul 2014] (NCBI Entrez Gene Database, 1466)
Link: https://ncbi.nlm.nih.gov/gene/1466
Set type: gene perturbation
Association: gene-gene associations by differential expression of gene A following perturbation of gene B
Measurement: gene expression by L1000 assay

Increased expression (250):
BMP4, SSBP2, CLU, S100A8, FHL1, CHI3L1, TIMM22, BEX1, FBXO11, ADD3, CXCL12, PCP4, LYZ, PRKAR2B, SLC5A6, S100A9, TMT1A, SORL1, ARID4A, CAMP, FGFR3, S100A12, DPYSL2, ATP1A2, HMGCS1,
ANXA3, AKAP12, PNMA2, MYBL2, OLFM4, POLR2I, MB, SNX7, AUTS2, ZNF423, AOX1, DNTT, FCN1, BLNK, HHEX, NIBAN1, PRR11, SOX11, RELN, FPR1, PEG3, OPHN1, MBOAT7, AURKB, LEPR,
CRABP1, TP53, VTCN1, FBN2, NUDT11, CSTA, KCNJ16, ALB, TUBA1A, NANOG, ACAT2, CEP15, FST, CHST15, GUSBP3, NQO1, ARHGAP29, SYNM, PXDN, FIS1, MGAM, CYBB, CLEC7A, E2F8, KIF11,
POLR2L, DDR2, MATN2, SHCBP1, GINS1, ZNF160, PGD, G0S2, EIF5A, CRABP2, VIM, CFD, CSK, C5AR1, FGL2, NOTCH2NLA, C7, FBXO5, SNCA, ISYNA1, DHRS2, IDH2, APMAP, ZNF721, KIF18B,
HBB, ISOC1, CBX5, TSPAN5, GBE1, CROCCP2, CSF3R, TMSB15A, SELL, RAD51AP1, CAD, KRT19, KCNK12, KIF23, DLGAP5, MEIS2, BIRC5, PEG10, CD302, GSTM3, PDGFRL, OIP5, NTS, DEFA4, MYO5C,
GNG11, PRPF8, HADHA, CDK11A, LGALS13, ADIRF, RGS5, ORC6, RAG1, FBXW12, CYP4F3, LTA4H, IFRD2, ADAT1, TSPAN4, PLBD1, KIF15, CEACAM8, P3H2, PLAAT1, HYOU1, SHOX2, PAN2, CHEK1, RRM2,
AKR7A2, SLC35E2B, PSRC1, HILPDA, TNNT1, HAUS2, DSCC1, SPC25, SGCE, SOCS2, F3, LILRA2, GINS2, TBC1D9, CSRP2, GCA, GINS3, CA9, ATP8B1, ADGRA3, RAD54B, PKIA, MAD2L1, METRN, TCEAL2,
LCN2, PTGER4, SPARC, COL1A2, MPO, ARMCX1, TRMT5, EHHADH, PBX3, GLDC, PTPRN2, UST, IRAK3, SUSD4, KIF20A, TSPYL5, PTPRE, FADS1, CHRDL1, SETD6, SRPX, ZNF264, SCG5, DPY19L2P2, EPAS1,
SLC11A1, STK10, NRN1, PROM1, ZBTB18, SLC25A37, PIMREG, NR2F1, PBX1, IL13RA2, FCGR3B, MMP3, LYN, NRCAM, NCAPG, SCD5, LIN28A, MNDA, ADGRL2, CRISP3, EFHD2, IARS2, HELLS, TARDBP, HCLS1,
GPX3, TYROBP, IGLL1, ZNF652, SLC19A1, FLNC, PRIM1, EREG, MUC5AC, AXL, ALDH3A2, DIP2A, LRRC17, AQP9, PADI2, PPP1R3C, NHERF1, FTO, FANCI, NMU, ZNF587, PNMA8A, ANP32A, PAFAH1B3, PILRB

Decreased expression (250):
IFI27, KRT17, TNFSF10, KRT14, IFIT1, LAMC2, ISG15, AQP3, EGR3, MMP11, ABCG1, IFI44L, SERPINI1, NEDD9, CPM, MX1, ISG20, COL15A1, SPRED2, AMDHD2, AMIGO2, TSPAN8, DNAJC12, MALL, CXCL10,
LAMB3, IFIT3, HSD11B2, GNA11, TMPRSS2, CHAC1, PRSS21, OAS1, EGR1, LIF, GRAMD2B, PLAU, RELB, MMP7, KCNN4, CASP7, OAS3, RAMP1, CEACAM1, S100A2, USP18, AVPI1, TOX3, CXCL13, IFI6,
SERPINF1, IFI44, GEM, CTSH, OASL, SCNN1A, AIM2, ENPP2, UXT, ITPRID2, GZMA, SPINK1, CDC20, SERPINB5, GSN, KLK10, CXCL2, ITGAV, JUNB, HPGD, CARMIL1, SLC20A1, CD55, COPS7A, GCNT3,
PAEP, BPHL, FRZB, HOXB6, MUC5B, PTP4A1, CAPN3, COL5A2, HOXB7, APOD, NR4A2, SST, DSP, SMPDL3A, WASHC4, PNOC, PPIC, MSX1, KRT1, RTP4, RCAN1, TUBB2A, CDH1, CCL20, IFI35,
MX2, IRF7, ITGA6, SFTPB, CTH, PFKP, HNMT, CMAHP, KLK6, TCIM, SKAP1, PSMD10, DEFB1, UGT8, CHMP5, STK17A, CAPN2, RASGRP3, SIK1, CH25H, KRT16, TMEM59, BIRC3, LYST, HS2ST1,
TDRD7, IL6, HTATIP2, ARL4A, CSRP3, GJA1, MPZL2, KRT6A, RBM34, IFIH1, SPATS2L, HSPA1A, ECI2, MMP12, EGLN3, HCP5, MBNL2, EFNA1, BMERB1, TCTA, POLDIP2, SFN, MYO1D, IL15RA, CCL4,
INHBB, SOCS1, RAD23A, SLC19A2, KLF4, CTSV, OSBPL10, SERPINH1, HEPH, MEP1A, PDLIM1, DUSP10, PICALM, HLA-B, SLC39A6, SECISBP2L, RAPGEF5, KIFAP3, BTG3, PRAME, TGM2, LSM5, COL3A1, TPD52, TIPARP,
HELZ, RSAD2, GARS1, C5orf15, CDKN1A, COL4A2, SFTPC, SLC26A3, EGR2, PTGER3, NID1, CLDN4, MYO1C, GRIA2, CHKB, OSBPL3, RIGI, LPP, TXN, ATF4, HSD17B2, NR4A1, SEMA4D, PSAT1, TMPRSS4,
SGPP1, TRIB2, FZD5, CLDND1, MAP4K4, NFKBIA, SGMS1, DUSP14, LBH, PODXL, STAT1, MMP14, CFB, FABP1, GCH1, PLAAT3, MAF, MED13, SATB2, PARVB, SFTPA2, LGALS3BP, MVP, FEZ2, NT5E,
DNAJB2, ADRB2, DHRS9, CLTA, FXYD3, MYRF, SASH1, COMMD3, TMEM176B, OAS2, LIMS1, UPF2, C1S, KLK11, CCL13, RAPGEF2, ECPAS, JPT1, SCGB1D2, LIMA1, KLF10, SLC31A2, ACTB, KRT2, HAL
